Set: CPC014 HT29 6H-t5212475-10.0
Species: Homo sapiens
Database: Enrichr library LINCS L1000 Chem Pert
Set type: genes differentially expressed after treatment with a drug or compound
Resource: https://clue.io/

Up-regulated or higher (132):
- COL1A1 (collagen type I alpha 1 chain)
- CYLD (CYLD lysine 63 deubiquitinase)
- HSPH1 (heat shock protein family H (Hsp110) member 1)
- LDB1 (LIM domain binding 1)
- HIGD2A (HIG1 hypoxia inducible domain family member 2A)
- PHGDH (phosphoglycerate dehydrogenase)
- HSP90B1 (heat shock protein 90 beta family member 1)
- ITGA2B (integrin subunit alpha 2b)
- TLCD3A (TLC domain containing 3A)
- DTL (denticleless E3 ubiquitin protein ligase adapter)
- NR2F6 (nuclear receptor subfamily 2 group F member 6)
- ADH5 (alcohol dehydrogenase 5 (class III), chi polypeptide)
- C1QA (complement C1q A chain)
- ATXN2L (ataxin 2 like)
- CCR9 (C-C motif chemokine receptor 9)
- AASS (aminoadipate-semialdehyde synthase)
- EPS15 (epidermal growth factor receptor pathway substrate 15)
- SYNGR3 (synaptogyrin 3)
- PTPN22 (protein tyrosine phosphatase non-receptor type 22)
- CASP1 (caspase 1)
- ARHGAP19 (Rho GTPase activating protein 19)
- BATF (basic leucine zipper ATF-like transcription factor)
- CACNG4 (calcium voltage-gated channel auxiliary subunit gamma 4)
- MTMR7 (myotubularin related protein 7)
- CAPRIN1 (cell cycle associated protein 1)
- DPM2 (dolichyl-phosphate mannosyltransferase subunit 2, regulatory)
- SIRT3 (sirtuin 3)
- ARHGAP28 (Rho GTPase activating protein 28)
- MAP3K7 (mitogen-activated protein kinase kinase kinase 7)
- BAP1 (BRCA1 associated deubiquitinase 1)
- HLF (HLF transcription factor, PAR bZIP family member)
- ST3GAL6 (ST3 beta-galactoside alpha-2,3-sialyltransferase 6)
- ALG12 (ALG12 alpha-1,6-mannosyltransferase)
- DDX28 (DEAD-box helicase 28)
- ADCYAP1 (adenylate cyclase activating polypeptide 1)
- C5 (complement C5)
- MELK (maternal embryonic leucine zipper kinase)
- SH3BP5 (SH3 domain binding protein 5)
- HNF4G (hepatocyte nuclear factor 4 gamma)
- CDHR1 (cadherin related family member 1)
- LAP3 (leucine aminopeptidase 3)
- HLTF (helicase like transcription factor)
- HIGD1B (HIG1 hypoxia inducible domain family member 1B)
- INVS (inversin)
- BBX (BBX high mobility group box domain containing)
- GYS1 (glycogen synthase 1)
- APOE (apolipoprotein E)
- RARB (retinoic acid receptor beta)
- CFH (complement factor H)
- VAV3 (vav guanine nucleotide exchange factor 3)
- ABCA4 (ATP binding cassette subfamily A member 4)
- ATP11A (ATPase phospholipid transporting 11A)
- CNMD (chondromodulin)
- AK2 (adenylate kinase 2)
- CCKAR (cholecystokinin A receptor)
- PLCE1 (phospholipase C epsilon 1)
- CD44 (CD44 molecule (IN blood group))
- EHD2 (EH domain containing 2)
- PAX4 (paired box 4)
- MPIG6B (megakaryocyte and platelet inhibitory receptor G6b)
- CPD (carboxypeptidase D)
- ADAM11 (ADAM metallopeptidase domain 11)
- UBQLN2 (ubiquilin 2)
- XK (X-linked Kx blood group antigen, Kell and VPS13A binding protein)
- ITPR1 (inositol 1,4,5-trisphosphate receptor type 1)
- CHMP1B (charged multivesicular body protein 1B)
- DICER1 (dicer 1, ribonuclease III)
- HEMK1 (HemK methyltransferase 1, mitochondrial release factors N(5)-glutamine)
- AKR1B1 (aldo-keto reductase family 1 member B)
- ZC3H7B (zinc finger CCCH-type containing 7B)
- CACNA1B (calcium voltage-gated channel subunit alpha1 B)
- DGCR11 (DiGeorge syndrome critical region gene 11)
- GTF2H3 (general transcription factor IIH subunit 3)
- CNTN1 (contactin 1)
- ESR1 (estrogen receptor 1)
- EPS8L1 (EPS8 signaling adaptor L1)
- SORBS3 (sorbin and SH3 domain containing 3)
- SMC1A (structural maintenance of chromosomes 1A)
- ERLIN1 (ER lipid raft associated 1)
- ERGIC3 (ERGIC and golgi 3)
- HEBP1 (heme binding protein 1)
- KLHL21 (kelch like family member 21)
- EPOR (erythropoietin receptor)
- CRBN (cereblon)
- RNF34 (ring finger protein 34)
- DCAF11 (DDB1 and CUL4 associated factor 11)
- REEP5 (receptor accessory protein 5)
- HDC (histidine decarboxylase)
- CLN8 (CLN8 transmembrane ER and ERGIC protein)
- PTK2B (protein tyrosine kinase 2 beta)
- CLDN7 (claudin 7)
- CR2 (complement C3d receptor 2)
- POU5F1P4 (POU class 5 homeobox 1 pseudogene 4)
- GPR22 (G protein-coupled receptor 22)
- OR10H2 (olfactory receptor family 10 subfamily H member 2)
- NOTCH1 (notch receptor 1)
- NEMP1 (nuclear envelope integral membrane protein 1)
- ARHGAP22 (Rho GTPase activating protein 22)
- DSG2 (desmoglein 2)
- HSPG2 (heparan sulfate proteoglycan 2)
- IL21R (interleukin 21 receptor)
- CACNG5 (calcium voltage-gated channel auxiliary subunit gamma 5)
- CCL17 (C-C motif chemokine ligand 17)
- INTS3 (integrator complex subunit 3)
- TBC1D1 (TBC1 domain family member 1)
- IGHM (immunoglobulin heavy constant mu)
- ALDOB (aldolase, fructose-bisphosphate B)
- VWA7 (von Willebrand factor A domain containing 7)
- CCL25 (C-C motif chemokine ligand 25)
- ARHGEF3 (Rho guanine nucleotide exchange factor 3)
- ACTG1 (actin gamma 1)
- PNLIPRP2 (pancreatic lipase related protein 2 (gene/pseudogene))
- CNPY2 (canopy FGF signaling regulator 2)
- HOMER2 (homer scaffold protein 2)
- ACO2 (aconitase 2)
- PMM2 (phosphomannomutase 2)
- BAZ2A (bromodomain adjacent to zinc finger domain 2A)
- ZNF586 (zinc finger protein 586)
- HSPA1L (heat shock protein family A (Hsp70) member 1 like)
- FN1 (fibronectin 1)
- CA12 (carbonic anhydrase 12)
- UBE2C (ubiquitin conjugating enzyme E2 C)
- DDX18 (DEAD-box helicase 18)
- UTP14A (UTP14A small subunit processome component)
- PTMA (prothymosin alpha)
- CDC40 (cell division cycle 40)
- JPT2 (Jupiter microtubule associated homolog 2)
- PKP3 (plakophilin 3)
- NABP1 (nucleic acid binding protein 1)
- DUSP5 (dual specificity phosphatase 5)
- FOXC2 (forkhead box C2)
- LOXL3 (lysyl oxidase like 3)

Down-regulated or lower (38):
- MAPKAPK2 (MAPK activated protein kinase 2)
- HAND2 (heart and neural crest derivatives expressed 2)
- GNL3L (G protein nucleolar 3 like)
- DHRS2 (dehydrogenase/reductase 2)
- CCN2 (cellular communication network factor 2)
- NMT1 (N-myristoyltransferase 1)
- DUSP7 (dual specificity phosphatase 7)
- DAXX (death domain associated protein)
- B4GALT3 (beta-1,4-galactosyltransferase 3)
- TMCO1 (transmembrane and coiled-coil domains 1)
- ZSCAN12 (zinc finger and SCAN domain containing 12)
- FAT1 (FAT atypical cadherin 1)
- LPGAT1 (lysophosphatidylglycerol acyltransferase 1)
- RETREG2 (reticulophagy regulator family member 2)
- ALDOA (aldolase, fructose-bisphosphate A)
- GDPD5 (glycerophosphodiester phosphodiesterase domain containing 5)
- GTF2E2 (general transcription factor IIE subunit 2)
- DDX3X (DEAD-box helicase 3 X-linked)
- BNIP3L (BCL2 interacting protein 3 like)
- MTCL1 (microtubule crosslinking factor 1)
- PLEKHH3 (pleckstrin homology, MyTH4 and FERM domain containing H3)
- BID (BH3 interacting domain death agonist)
- GATA3 (GATA binding protein 3)
- CRB1 (crumbs cell polarity complex component 1)
- RECK (reversion inducing cysteine rich protein with kazal motifs)
- HPCAL4 (hippocalcin like 4)
- FOXK2 (forkhead box K2)
- ACO2 (aconitase 2)
- EGFR (epidermal growth factor receptor)
- NHLRC2 (NHL repeat containing 2)
- BCAR3 (BCAR3 adaptor protein, NSP family member)
- HAMP (hepcidin antimicrobial peptide)
- CALM1 (calmodulin 1)
- COPB2 (coat protein complex I subunit beta 2)
- NUS1P3 (NUS1 pseudogene 3)
- ARMH3 (armadillo like helical domain containing 3)
- PLCB3 (phospholipase C beta 3)
- BEND5 (BEN domain containing 5)
